Gene list: CRCGN015_MCF10A.TP53.M_24H:D02
Species: Homo sapiens
Database: Harmonizome dataset Carcinogenome Chemical Perturbation Carcinogenicity Signatures
Description: serotonin 33.33 um perturbation at 24 h in MCF10A.TP53.M (Carcinogenome)
Set type: small molecule perturbation
Association: gene-small molecule perturbation associations by differential expression of gene following small molecule perturbation
Measurement: gene expression by L1000 assay

Increased expression (18):
ABHD4, TIMM17B, MAP7, RSF1, IGHMBP2, ALG8, CCNA1, MMP1, AAMDC, PKN1, CAPN1, CEBPD, GNA11, CLNS1A, PMAIP1, CSNK1A1, MUC1, TBXA2R

Decreased expression (18):
ACAA1, TUBB6, ADH5, HIF1A, NSDHL, ANXA2, KDM3A, ATF5, G3BP1, THAP11, PPIC, MAP4K4, ATG3, CETN2, ZFP36, CDC50A, PIK3R4, FOSL1
